# GATA4 KO MOUSE GSE52317 CREEDSID GENE 356

Organism: Mus musculus
Source: Enrichr library TF Perturbations Followed by Expression
Set type: genes differentially expressed after knockdown, knockout, mutation or overexpression of the named gene
Resource: http://www.ncbi.nlm.nih.gov/geo/

Up-regulated or higher (238):
Pfn2, Cat, Casq1, Penk, Cdv3, Scgb1c1, Usp18, Ccn2, Prkcq, Mapk4, Akr1b10, Lbp, Ctsk, Lratd1, Ccdc32, Mybpc1, Cyp2e1, Ankrd45, Fstl4, Amot, Nrg4, Ptx4, Gprasp2, N4bp2l2, Neil2,
Pkig, Grk5, Tmem108, Aldh1b1, Rgs2, Serf2, Rab27b, Polq, Lmcd1, Dnajb1, Masp1, Ptgfr, Rnf152, Timp4, Slc17a7, Itga11, Fbxo44, Mme, Bex1, Rxfp1, P4ha1, Pacsin1, Adamtsl4, Mims2, Gsta3,
Apc2, Ifit2, Mpdz, Ccbe1, Dok5, Plet1, Chrm3, Cys1, Cox11, Pla2g4e, Vegfd, Atp8a2, Tmc7, Lalba, Peds1, Fmo2, Slc7a1, H2bc18, Hddc2, Agmo, Dynll1, Dnaja1, Gjd2, Tafa2, Thbs2,
Cds2, Bhlhb9, Mpp7, Pde7b, Krtap4-6, Lgi1, Enpep, Map1a, Bbs2, Lgalsl, Tnnt1, Thsd7a, Nr4a1, Trappc4, Itpripl2, Slit2, Bmp5, Adipoq, Npc1, Rgs7, Inmt, Ano5, Myl9, Tgm2, Cnksr1,
Tox3, Epn3, Srpx, P3h2, Pcsk6, Kcnj11, Pck1, Myot, Tpm2, Gas5, Hamp, Scn4b, Layn, Sv2b, Nherf4, Rnasel, Plac8, Itih5, Ccdc184, Ccl11, Bend4, Myh7, Lce1c, Gyg1, Gcnt1,
Myh10, Per2, Fhl1, Sipa1l1, Tfpi, Man2a2, Gpr137b, Id3, Col14a1, Colq, App, Nnat, Tgfb3, Kif26b, Arpc3, Acta2, Gpr83, Tmem196, Kpna2, Tmc5, Iqgap2, Slit3, Spink4, Tspan5, Ift70b,
Ninj2, Cysltr1, Pts, Ccl8, Fam184b, Ier5, Npr3, Ccdc59, Gabra3, Neb, Klhl1, Abca5, Anapc7, Efna5, Angptl7, Cyfip2, Aldh1a1, Ostn, Herc6, Tspan8, Ankrd10, Gpr158, Cgref1, Frzb, Oas2,
Hcn1, Grm1, Arrdc3, Ifit1, Casp12, Rtp4, Atoh1, Nuak1, Zbtb16, Manba, Rgs6, Mylk4, Dlg2, Sema3c, Scn1b, Baiap2l1, Tchhl1, Fzd8, Gria3, Zcchc9, Lims2, Mgst1, Pxylp1, Apod, Osbpl6,
Pdlim3, Dnajc10, Arhgap8, Acta1, Tlcd4, Igsf1, Tbx15, Lrrc55, Tnfrsf10b, Rps6ka2, Shisa2, Uchl1, Mpzl2, Igdcc4, Gadd45g, Ccn4, Lep, Tgfb2, Ccdc68, Fam81a, Pdk1, Ccdc8, Snap91, Pdgfd, Pxmp2,
Tnfsf18, Ano3, Samd9l, Cnmd, Ifit3, Ppp1r10, Six4, Nos1, Adamts20, Slc15a2, Timp3, Parp16, H19

Down-regulated or lower (231):
Ccn1, Cd226, Impa2, Lama5, Agtpbp1, Tmprss13, Kbtbd13, Klhdc8a, Gnb3, Nhsl1, Lars2, Arc, Antxr2, Ctsf, Tac1, Grk3, Elovl7, Trim13, Nudt6, Slc22a3, Mttp, Abhd2, Serpina9, Acss3, Tec,
Mir490, Npl, Prss55, Rragd, Cyb5a, Gadd45a, Mtss1, Snord87, Egf, Pole4, Paqr9, Ogdhl, Fdft1, Apobec1, Ino80c, SCD5, Gsto2, Osbp2, Galt, Hemk1, Retsat, Ralgps2, Cdh20, Ptpn3, Lrrc3b,
Colec12, Haus2, Phka2, Il13ra1, Dph6, Ndrg4, Lnx1, Pah, Cyp51, Fgf16, Kdg4, Cd163, Plekha7, Mir202, Rp1, Myrfl, Lclat1, Klk1, Emilin2, Tlr7, Hjv, Csf1, Bche, Pcdhb7, Phkg1,
Slc38a4, Vwa8, Lrrc1, Rad1, Carns1, Sfxn4, Pde3a, Mrps25, Slc37a2, Rabgap1l, MT2A, Pcdhb4, Rftn1, Oxsm, Frem2, Lcn2, Cenpf, Kcnv2, Strip2, Fhod3, Cd300ld, Rrad, Plekhh1, Asb5, Washc3,
Tmtc2, Dsg2, Mirlet7g, Kcnj14, Polr1e, Smarcd1, Myom2, Gramd1b, Dhrs11, Plk1, Metap1d, Gpd1, Pop1, Clcn3, Bbs7, Ints14, Rasl11b, Drc8, Cidea, Lrrc9, Lrrc69, Nrros, Pcdhb12, Npas2, Trmt5,
Meox1, Tipin, Msr1, Acsm5, Mmp15, Nudt19, Them6, Pfkfb2, Smim5, Gabrg3, Tnfaip2, Spryd7, Arhgef37, Kcnip2, Cxcl9, Myh7b, Scin, Slc25a37, Sun3, Cenpa, Arhgap20, Ppil6, Fbxo5, Abca12, Aasdh,
Coq2, Casp1, Nt5c3, Mir216b, Egr1, Prps2, Csdc2, Ppil1, Myocd, Lix1, Rbfox1, Ush1c, Ctsc, Tirap, Snord1b, Rnf157, Higd1a, B3galt2, Hcn2, Colec11, Rragb, Igfals, Cish, Pcdh17, Efnb3,
Rnf122, Rnf207, Pcdhb11, Ms4a4a, Prune2, Trim63, Ttc12, Riok3, Aph1a, Adamts7, Dsc2, Ddx60, Setdb2, Esco1, Bcat2, Pttg1, Rapgef6, Rbm48, Adamts3, Pfkfb1, Adra1a, Gstp1, Serpinb8, Slc29a2, Nt5dc3,
Arpc5, Ptgds, Snora28, Trpc3, Fuca2, Art3, Ganc, Naaladl2, Serpinb10, Slc4a4, Thap6, Mir208a, Rasl10a, Itgam, Pde1c, Agtr1a, Fbp2, Ankrd29, Mmp12, Prkab1, Dhrs7c, Glmn, Syk, Coro2b, Dusp18,
Snora44, Rad51c, Echdc1, Cwc22, Cers6, Rad9b

Study: GSE52317
